Organism: Homo sapiens
Source: Enrichr library LINCS L1000 Chem Pert
Set type: genes differentially expressed after treatment with a drug or compound
Resource: https://clue.io/

Up-regulated or higher (120):
AASS, ABHD6, ADA, ADCYAP1, ALX3, ANK2, APOE, ATP2A3, ATP8B2, BCL6, BSPRY, C11orf71, CA4, CCDC30, CCDC59, CCL25, CD44, CEP104, CEP76, CFH, CLCNKB, CNTN1, COL10A1, CRYGB, CRYGC,
CYLD, DBP, DICER1, DLAT, DPM2, ECE2, ECHDC2, EPS8, FOXC2, GTF3C2, HDAC6, HDC, HFE, HIPK3, HNF4G, HSP90B1, HSPA1L, HSPH1, ID4, IGHM, IL16, INPP5B, INTS1, INVS, ITGA10,
ITGB3, JPT2, KCNK15, KDM4A, KLHL21, LAP3, LGR4, LILRA6, MAPKBP1, MAPRE3, MARK1, MCTP1, MELK, MPP3, MYCBP, NHLRC2, NOTCH1, NPBWR2, NPR1, NPRL3, NPTN, NR2F6, OLFML1, PCLAF, PHGDH,
PITPNM1, PMP22, PNLIPRP2, POLR1HASP, PPP1CA, PPP2R5D, PRAMEF11, PRCP, PRKCI, PRR16, PSMA2, PTK2B, PUF60, RBFOX1, RGS10, RNF34, SASH3, SIRT3, SNAP25, SNX3, THAP12, TPI1, TRIM3, UTP14A, ZFPL1,
ZNF174, ZNF232, ZNF586, ZNF787, ZNF821, ZNF83, ZNF839, ZNF84, ZNF862, ZNF93, ZNHIT1, ZNHIT3, ZNRF4, ZP2, ZPBP, ZRSR2, ZSCAN12, ZSCAN16, ZYX, ZZEF1

Down-regulated or lower (57):
ACOX3, ADM, AMBN, ANO10, APMAP, ARL3, ASS1, ATG9A, ATP2B2, ATP9A, ATXN2L, BABAM2, BZW1, CCL19, CCNC, CD1E, CDC14B, CGRRF1, CHML, CHPF2, CROCC, DAXX, DHX29, EEF1B2, EFNB1,
ENPP1, EPHB1, ERG28, FAM174B, FAS, GAA, HDGFL3, HLA-DMA, HLA-DRA, HTR5A, HUS1, ICAM3, ITFG1, LYRM1, MTERF3, NQO2, PDE4DIP, PDGFRA, PIK3R4, PKLR, PPP1R14B, PRKCQ, REEP4, REEP5, RIOX1,
SATB1, SLCO5A1, SMNDC1, SPAG7, STAT5B, TMEM230, ZNF451

Set: CPC006 VCAP 6H-menadione-10.0
